Organism: Homo sapiens
Source: Enrichr library L1000 Kinase and GPCR Perturbations
Set type: genes differentially expressed after knockdown, knockout, mutation or overexpression of the named gene
Resource: https://clue.io/

Up-regulated or higher (300):
EFNA3, DNAJC6, TXNL4A, UTP11, ZNHIT6, KRT83, WDR74, RGS9, MNAT1, SDHB, TFAP2A, ST8SIA3, PTPRT, LINS1, H1-5, MGAT2, LINC03124, BCL2L2, APIP, SRD5A3, LIPC, BCAT1, CNKSR2, POU3F3, CCDC71,
OSGIN2, KIAA0485, MANEA, METTL5, LGALS8, CLCN2, ZNF557, BRF2, RIF1, LZTS1, CASP2, SIPA1, DPF1, HR44, GLRX, GNAI1, PTMS, TRAF4, MOBP, NCSTN, APOOL, STAM2, FAM131B, ATR, DDA1,
NUP58, ANOS1, CRKL, LINC00837, IVD, CORO2A, P3H4, ZNF692, CLDN11, ARPP21, NEU2, CC2D2B, SLC35B1, WNK1, RABGGTB, LINC01565, H3C7, APOBEC3G, ANKHD1, CCDC88C, GABRB2, KCNK15, RFXAP, ATP5MC1, SLC35E2A,
RRAGD, ATP12A, IFT70A, ARHGAP35, VSTM4, SIRT5, GPR45, NOTCH1, MBNL3, SPAG6, GART, AKAP3, ACSM1, INVS, KLHL4, RPL23A, STAG3L4, PCYT2, STATH, TMCO1, LMO4, CUEDC1, MORN1, PRKAG2, RPS18,
TXLNG, HOXB6, YTHDF3, DDI2, PLA2G5, CRYZL1, CHCHD7, ZBTB16, EXOSC4, EIF4H, QPCTL, SPRING1, ABCD1, PDCD6, GJB5, NDUFA5, SLC9A3, ARHGAP5, DOT1L, NDUFB5, ITGA3, TAPT1, PDHX, ZBTB7B, CD46,
EXOC5, KCNC2, GPR68, ADORA1, RPA4, NOP16, LINC02249, UTP14A, MRPS15, MGAT5, MYO7B, PYHIN1, GOSR1, PDSS2, GALNT3, SAMD9, YIPF4, NPBWR2, SNAPC5, FBXO3, PAPPA2, TP53AIP1, GFM1, MRPS11, RPL17,
RER1, KRT19P2, ZFR, GLYAT, SNX29, RIT2, PDPK1, MPHOSPH8, UROD, H2BC12L, KMT2D, FASTKD5, VWA8, COQ8A, TRDV3, EIF4G1, MSRB2, PDK2, MCTP2, HOXB8, KCND3, LITAF, LRP1B, AMACR, NMUR1,
RPLP0, MDN1, SCAF4, RAB40B, HUNK, CRYZ, CASKIN2, DDX4, ARHGAP28, ZNF480, EPS15L1, MUC4, FBXW10B, ODC1, FAM106A, HSP90B1, ME2, IKZF2, ANKRD40, GPD2, URB1, CRYBA4, PLEKHA8P1, IFI44L, SLC25A14,
POLR2K, UNC119B, HBB, ANGEL2, EFNA2, RPS4X, GOLGA5, RIOK3, ATXN3, ZNF395, NR5A1, ELL2, NDUFS8, LINC01587, SLC19A3, ZCCHC4, CTAGE9, SLC4A5, PSMD5, SMAD2, RPL9, ST20, CUL2, NCKIPSD, FLJ42627,
MRPL34, POU6F1, GTPBP2, GAD2, NCR1, HDAC11, LDHAL6B, KRTAP1-3, PRB4, CCPG1, NCBP1, P2RY1, FBXO9, ANO2, RPS10, PRPS1L1, SUPT7L, GARNL3, BBS7, CNIH3, METTL2B, AATF, CNPY3, POLR2A, OXT,
RFX1, PTPN14, OTOF, MASP2, CLEC4M, CNPY2, MISP, TMEM123, ERCC2, FZD7, ZNF226, PPP4R4, ZBTB6, CADM3, SPATA1, CD209, RMI1, COQ3, MRPL2, CTNNA1, NOL8, MRPS10, ARID5B, H2AJ, PYROXD1,
RPS27, FOXD3, SCN11A, FLJ11710, RPL7A, GJB1, JMJD4, MAPRE3, FAM114A1, PRKAA2, CUL9, UMOD, ANGEL1, IGF2BP2, IQCH, GGH, LYPLA1, ZBTB22, SLC26A3, VAV3, SPRR1B, OSBP2, SMIM14, BBS10, TMPRSS4

Down-regulated or lower (300):
ABCF3, AFF2, AK5, AKR7A3, AKT3, ALDH4A1, AMELY, ANGPT4, AOAH, APH1A, APOBEC2, APOL3, ARID3B, ARID4B, ARMC7, ARPIN, ARSF, ART3, ATG4B, ATRN, ATXN3L, BAHD1, BAX, BCL7C, BCLAF1,
BOP1, BPTF, C13ORF41, C1orf21, C2CD5, CA5BP1, CABP2, CACNG4, CACNG5, CALCR, CALR, CCDC40, CD300C, CDH18, CDK10, CDK17, CDK3, CLUL1, CNGB1, COPG1, COPS7B, CPA1, CPLANE1, CREB1, CROCCP3,
CRY2, CRYGB, CSF3, CSK, CTC1, CTSZ, DCAF1, DCLK2, DDB1, DEFB126, DES, DHTKD1, DMWD, DNAJA4, DNAJB5, DTNA, E2F2, E2F4, EDDM3A, EIF5, ELSPBP1, EMX1, ENDOU, ENOPH1, ERF,
ETV2, EXOG, F12, FANCA, FBXL8, FCN2, FGF16, FGF23, FGF5, FGF6, FGFR1, FOXH1, FTCD, FUS, GAB1, GABRQ, GHRH, GIGYF2, GLP1R, GNAS, GNAT1, GNG13, GPR65, GPSM3, GRID2,
GRIN2A, GRK1, GRK2, GSDMD, GSN-AS1, H3-3B, HCFC1, HDAC4, HGH1, HLA-DOA, HRH2, HTR1D, IARS2, IBA57, ICMT, IL25, INE1, IRF3, ITGA5, ITGB1BP1, JMJD6, JRK, KATNB1, KCNC3, KERA,
KIAA1654, KIR2DS2, KIR2DS5, KIR3DL1, KLRA1P, KRT1, KRT3, KRT76, KRT84, KSR1, LEMD3, LGALS13, LIMS2, LOC100130331, LOC100287590, LOC100507397, LOC100507619, LRP5, LSM7, LSR, LTBR, LZTR1, MAN2C1, MAPK11, MAPK8IP3,
ME3, MED16, MELTF, MGAT4B, MLN, MMP26, MMP27, MRTFA, MTHFR, MUSK, MYO1C, NAA15, NAT8B, NCAPH2, NCLN, NDUFAF5, NDUFS2, NDUFS7, NECAB3, NFATC1, NFKB1, NFKB2, NFKBIA, NGB, NIN,
NIPSNAP3B, NOC2L, NOVA2, NPY2R, NR0B2, NYX, OAZ2, OMD, OPA3, OR5I1, OSBPL3, OTUB1, P2RY10, PAFAH1B1, PAGE1, PAX7, PCDHA10, PCDHA2, PCNA, PDE6A, PER1, PHF11, PHLDB1, PHOX2A, PIAS1,
PIAS4, PIN1, PKD2L1, PMM1, POLG2, POU2F1, PPFIA4, PPY2P, PRDM10, PRDM14, PRLH, PROC, PROZ, PRR7, PSG2, PTPN1, RAD9A, RAF1, RARA, RBM12B-AS1, RBM5, REG1CP, RGR, RHOT2, RMND5B,
RNF103, RNF122, RNF13, RNF40, RPL35A, RTEL1, S100G, SAMHD1, SCAND2P, SERPINA10, SLC26A1, SLC6A5, SLCO2B1, SMIM2, SMO, SMYD5, SNCB, SNTA1, SOX1, SPAG11A, SPAM1, SPEF1, SPHK2, SPRED2, SRSF3,
SSTR5, STARD8, STEEP1, STMN1, TAAR3P, TADA3, TAF7, TAOK2, TBC1D10B, TBC1D29P, TBCE, TCL6, TEAD4, TEDAR, TFR2, TGIF2, TMEM151B, TNRC6B, TOP3A, TRBV10-2, TREM2, TRIM26, TRIM48, TRIP4, TRMT9B,
TSSC4, TUBB6, TWF2, UBR4, UCP3, UNC45A, USP48, UTS2, VPS13B, VRK3, VWA7, WDR18, WFDC8, WNT8B, WRAP53, XPA, YJU2, ZBTB17, ZFHX2, ZFHX3, ZNF154, ZNF223, ZNF235, ZNF276, ZNF282

Gene list: SIK3 knockdown 96h MCF7
